Supplemental, PMC5495776 (Tablesupplemental)
Homo sapiens, Enrichr library Table Mining of CRISPR Studies

Study: PMC5495776
Set type: hits from tables of published CRISPR screens

Genes (19):
AKT1, APC, BIRC2, BRAF, CD44, CDK4, CDKN2A, ERBB4, FGFR1, FGFR3, GATA3, NF1, PIK3CA, PIK3R1, PTCH1, PTEN, RB1, TP53, TSC2
